SARS-BatSRBD_Day4_None_GSE50000
Homo sapiens, Harmonizome dataset GEO Signatures of Differentially Expressed Genes for Viral Infections

Study: GSE50000
Link: http://www.ncbi.nlm.nih.gov/geo/query/acc.cgi?acc=GSE50000
Set type: virus perturbation
Association: gene-virus associations by differential expression of gene following viral infection
Measurement: gene expression by microarray

Increased expression (300):
SLC26A5, SORCS1, CACNA1E, MEI4, RNF112, SLC4A10, OR52H1, NKX2-4, RTP2, KLF8, OR4C16, ABCC12, AHCYL2, OR4N2, VAPA, UROC1, ANO2, PHOX2B, KLHL18, ACBD5, ZSCAN20, ADD2, APOA4, SLC13A5, ASPHD2,
ENTR1, SPRR3, EPS8L3, SPMIP5, ZFHX2, CATSPERB, OR5AK2, ASIP, TEX46, IGFN1, APPBP2, ZFYVE16, VPS13B, TUB, B4GALT3, OR4C3, MAPK1, SPRN, CCR10, NONO, ITPKC, UBE2Q2, PCGF1, SLC6A18, GOLGA7B,
ZNF175, UVRAG, RAPGEF6, TCF20, GML, EN1, MAGEB16, SERBP1, RFX7, PSD, NPFFR2, QTMAN, C1GALT1, FGF6, B3GAT1, OR51M1, CES3, MAPK8IP2, OTX2, RPS27A, PHF20L1, SERPINA5, USP9Y, ABCA13, TMEM43,
QRICH2, GFAP, CYRIA, KLK11, KPRP, DSCAML1, OR8D2, OR7C2, AKNAD1, DAZ2, RAB2A, OR2D2, ASXL3, CACNA2D4, OR5T2, GHRH, TRAPPC8, CRTC2, TMEM186, MGMT, ENTHD1, PGM3, ATP6V1F, GJA10, OR5K1,
KCNV2, INHBE, DNAJC5G, OR7G3, SREBF2, KIR3DL3, UBQLN4, IQGAP1, PIP, DSC1, GABRA1, CDH7, R3HDM1, SAV1, OR5AR1, OR10G2, NANOS1, OGG1, MYO1H, CHRNA2, HSD3B2, KLHDC3, KCTD16, BTN1A1, EFCAB3,
SLC44A5, IPO11, POGK, DCX, GPR139, TTC13, MRPL34, FSTL5, TUT4, SYAP1, GLS, DHX33, ARL13A, PLS3, MYT1L, UMOD, SLC22A7, SV2C, NEUROG2, TAF7L, PUSL1, IFNGR1, LDOC1, CYP27B1, OR8H1,
SVOP, CMKLR2, ARHGAP17, USP29, MAN2B1, INA, NCK1, OR8K3, CNTN2, OR10A5, DCC, OR4C6, NLRP5, SLC67A2, NR2E1, TRHDE, GRM7, JAKMIP2, MTNR1B, OR2M3, CTCF, HPS3, LMAN1L, PCDH11X, C17orf100,
TIAM1, OR13C3, MSH4, PLEKHA8, SLC39A2, ANKS1B, CEACAM18, PXK, MAFA, N4BP2, LOC102724657, SGK1, DTX2, SYVN1, TRAF5, MTPAP, PDE1C, IL2, PHIP, ARHGEF37, L3MBTL4, BCLAF3, SAXO1, AFF1, CCNB3,
LETM1, SLFNL1, DRD5, PNLIP, CNTNAP5, INS, RASGRP4, PRPF18, ILKAP, GPR82, PLAGL2, GRIN1, ST6GAL1, CAMKV, OR1E2, ARMC8, CLU, MAN1A1, CADPS, TMEM229A, SLC5A11, OR13D1, RPL39, APOC4, RBM27,
GPR45, ZNF274, SLC22A2, PGAP1, MIXL1, PCDH8, SLC30A8, OR11H4, VWC2L, REG1A, BCL2L10, CELA3B, EIF2AK3, RANBP6, RP1L1, GJB1, SLC1A7, FASTKD1, SERPINI2, DNMT3B, MRPS21, TMEM247, IRAK1BP1, SCUBE3, MSH5,
PIP4K2B, CSNK1G3, MYOG, PTX4, KCTD4, TM2D1, SERTM1, SCRT1, OR1N2, RASSF4, MYO1E, TAS2R1, TMED10, LEMD3, NPHS1, PKD1L3, THNSL1, ZC3H14, STX1B, DENND4A, OR52L1, IHH, ZNF830, OR9K2, SGF29,
GSPT1, FGF22, MBTPS2, APOA5, RPTN, SLC22A25, CPS1, CHUK, SGCZ, C6orf163, BIVM, OR6K6, MFSD1, HNRNPH2, CHCHD2, SLC15A4, DRD1, DQX1, MCL1, CHRNB4, OR2L2, TJAP1, NMBR, EDEM2, GINM1

Decreased expression (300):
SIM1, TH, ZC3H11D, MUC13, HUS1, COPA, CHERP, PPP6R1, MCF2, SPATS1, PAK5, OR6B2, HECW1, GLI3, OLIG2, RTTN, ATP5MC2, SPG7, TAC1, ERMP1, FAM50B, HOXD8, ZNF560, PRMT9, FAM131C,
ATRX, UBOX5, LIN7A, ZNF142, OR6K2, COPS8, CTNNA3, RPTOR, GOPC, RRH, NEIL2, CSMD1, ATP5F1C, KIAA1614, GABRB3, PI4KB, FERRY3, HTR1F, PLCZ1, CBX5, CUEDC2, OR52E2, IBA57, PIGG, SAMD15,
XRN1, RPN2, GRID2, GRIA2, DEDD, SPATA16, DCBLD2, NUBPL, RPGRIP1, CYBC1, CCDC73, UGT2B7, CACNA1G, GRIA4, SAXO6, PROKR1, HOXC10, ATAD1, TRAPPC10, OR7D4, ZNF516, DLX2, LRP2BP, LRRC7, PRSS42P,
PDSS2, NAPA, LHFPL1, MED17, RAB3GAP2, EMD, SPATA4, COXFA4, EP400, FLNA, ADAM20, ANO4, SPHKAP, LRRD1, TKTL2, PCYT1B, IL38, SRP68, MOG, OR3A1, TMUB2, GALNT17, NQO2, NF2, ZNF513,
COL25A1, MZT2A, LUZP2, MED27, CA12, MATN1, WFIKKN2, DEMA1, TRIM31, POLR3F, TRPM3, SOSTDC1, NCKAP5L, LMLN, PARD6A, OR5M3, CAPNS1, C19orf53, MFAP3, RNF185, KERA, GIPC1, HTR4, SGSM2, VPS37C,
ADAD1, COG1, GDPD5, TMEM67, GZMH, MMS19, CSNK1A1, NDUFA9, DACH2, SEZ6, SUN3, C8orf74, PIGC, ALDH7A1, NDUFV2, LHCGR, RABGAP1, LAMC3, ARL6IP1, VPS8, NUMBL, LRRC69, ZFP37, TPPP2, MR1,
IL1RAPL2, GJD4, UBE2U, SERPINA6, C5orf22, SKIC2, AHI1, HMGB4, FZD10, TMEM214, DNM2, SHC1, BPIFC, UGGT2, TGFBR2, MEA1, HES7, MS4A13, HAX1, RNF10, CWC25, MAS1, CNTN4, BSCL2, OR12D3,
SLC35F1, CLIP2, COMMD9, KLHDC10, SH2D7, PMP2, AFAP1, SULT4A1, IMMP1L, ZC3H12C, LIPT1, RAPH1, DIP2A, CDH8, FUT9, CLHC1, GPAT4, UNCX, ZNF628, KCNH7, PALM3, A4GNT, SLC32A1, SLC29A4, PTER,
MATN3, FAM53A, PACRGL, GTF2H4, RGS3, ASTN2, ERCC3, ELMOD2, STYXL2, TCERG1L, TACR3, CLGN, EXOC3, LRCH2, COIL, SSH1, RPUSD2, ATAT1, SYCP3, KIAA0319L, GCC1, KHDC4, ASAH2, MRPS24, MINDY4,
SPMAP1, EPHB2, PAM16, USP19, HS3ST4, COL11A1, LOC100129520, GLRA3, CISD3, OBP2B, ZNF280B, SAMM50, TRIM28, NRIP1, ADAMTS16, IL20RA, DYNLRB1, TRPC4AP, ABCB9, ZBED3, SEZ6L, GABRA6, PTPRH, ITIH6, ACYP2,
ELP6, STAMBP, TMEM132E, MUC15, SMURF1, PAX1, GALNTL5, RGS13, PEBP4, CLTA, PTPA, UTP15, SRPX2, CLCC1, FBXO28, ISLR, GET4, OR5D18, RPS26, OR52E4, CDH19, ELOVL7, NKIRAS2, COCH, OR51I1,
CIAO1, UBA2, CCNQ, GLMP, TMTC4, TYW1, ATR, LGI1, ZNF567, TUSC3, NUP35, PHC1, GFM2, EPHA5, ITGB3BP, OCIAD1, PVALB, BMP15, BCKDK, LCMT1, SEC22A, SMUG1, HS3ST5, AP3D1, C16orf46
